Table Mining of CRISPR Studies
Organism: Homo sapiens
Source: Enrichr
Each entry lists hits from tables of published CRISPR screens.

PRKN, PINK1, GRN, MAPT, LRRK2, NPC1, GBA1, PS1 (Focus autophagy neurodegenerative lysosomal ipsc, PMC5487699 (Table1))
MECP2, C9orf72, LRRK2, SMN1, DYSTROPHIN, GBA1, SCN1A, TARDBP (Captured neurological major phenotypes diseases, PMC5325844 (Table1))
NPR3, RBPJ, ALLC, SOD1, MAPK3, PPM1D, EIF4E, ARL14 (Fruit crops applications current cas, PMC6570646 (Table2))
GAK, SIPA1L1, SRCIN1, ZFR, TGFBRAP1, PLP1, SF1, TUBB4A (Gak substrates potential, PMC6312924 (Table1))
NFKBIB, IRF1, FBXW7, MAPT, CAV1, BCL2, PTEN (Gc gastric micrornas drug resistance, PMC4813275 (Table1))
TRDN, ACTA1, TNNT3, CACNA1S, FLNC, SCN4A, TTN (Genotype associations phenotype novel, PMC6290972 (Table2))
KDM1A, HDAC1, HDAC2, PRMT1, MRE11, RAD50 (Gfi partners binding selected, PMC5897347 (Table1))
CDR1, BATF3, STAT3, ITGB8, IGF2BP3, SIRT1, HOXB7, VEGFA (Glioma representative pathways signaling circrnas, PMC7023692 (Table1))
SCML4, OR2V1, PDE4D, CREM, DCK, CDC25B, FGFR2 (Grnas ara resistant clones sequence, PMC5093682 (Table1))
PRKN, SPEN, PARP1, GPR107, HTRA1, MSH2, B4GALT6 (Haploid systems screens genetic cell, PMC6949308 (Table1))
DIAPH3, PRPS1, SMPX, AIFM1, COL4A6, POU3F4 (Hearing loss homepage hereditary syndromic, PMC6440668 (Table3))
RSRC1, BNC2, GRID2, TACR3, TINAG, LINC00301 (Heterotaxy nineteen copy rare number, PMC5975672 (Table2))
MINDY4, KDM4C, LRRFIP1, BMPER, ITSN2, ABI3BP, TMTC1, NAA16 (Highly circrnas expressed differentially, PMC6775300 (Table1))
RBPJ, SLC25A4, ALLC, SOD1, RIT2, EIF4E, PDS (Horticultural crops publications editing genome, PMC6804600 (Table2))
NRAS, PIK3CA, AKT1, HRAS, BRAF, EGFR, TP53 (Hotspots mutational observed sites functional, PMC4368709 (Table6))
ATOH7, NEFL, GAP43, POU4F2, SNCG, ISL1 (Immunohistochemistry antibody antibodies used list, PMC5711798 (Table1))
AKAP17A, FAM224B, TTTY15, SRY, TTTY14, TXLNGY (Index highly correlated copy chromosome, PMC6492017 (Table2))
CCNQ, P3H1, CDC45, NLRP3, PCNT, CCN6, CTSA (Symbol nomenclature gene, PMC7010808 (Table2))
SLC22A5, DSP, CPT2, HADHA, ALMS1, TAFAZZIN, DNAJC19, SDHA (Infantile dilated onset causes cardiomyopathy, PMC6428344 (Table1))
RRM2, RRM1, E2F1, NME1, SAMHD1, CMPK1, NME2 (Influence eqtl database according snps, PMC5892020 (Table1))
KMT2C, DDX3X, SMAD4, PIK3CA, BCL2, EGFR, TP53 (Instance encode domain mutated significantly, PMC4368709 (Table5))
STXBP1, TRAPPC6B, PSMD12, RHEB, PK1, CHD7, SCN1A, STX1B (Intellectual disability epilepsy zebrafish models, PMC6123572 (Table3))
SFTPC, PIGR, TTTY14, SFTPA1, SFTPA2, LYZ, AQP2, SOD2 (Introns embedded transposon sample loci, PMC6720085 (Table1))
LMNA, BMPR2, HTT, ELN, FBN1, TGFBR2 (Investigation pathogenesis ipscs derived patients, PMC6594248 (Table1))
KCNJ4, UNC80, UNC79, BEST3, KCNJ2, KCNJ12, BEST1, BEST2 (Ion orthologs candidates channel screen, PMC6469425 (Table3))
GABRA2, POU1F1, ASIP, GHRH, MITF, LCORL (Jintang chengdu brown black positively, PMC6880376 (Table1))
ARF4, ARF5, ARF3, ARF1, DNAJC7, TTC1, ARF6, ARL14 (Identifier symbol classification study used, PMC6658840 (Table1))
PKD1, PKHD1, WFS1, PODXL, COL4A5, GLA, PKD2 (Kidney hpsc modeling lines diseases, PMC4689367 (Table1))
CLN3, MPS1, ERN1, AURKB, CDC7, CDK7, CDC5L (Kinase mutants dx protein related, PMC5147786 (Table1))
MAP4K2, CDK8, GSK3B, GSK3A, PIKFYVE, STK16, CDK19, MAPK8 (Kinases strongly kd inhibited nm, PMC6912361 (Table1))
IFT20, IFT56, IFT88, IFT22, ARL13B, WDR19, IFT27 (Knock established systems ko lines, PMC5385939 (Table1))
SOX4, WT1, CDKN1B, SPI1, MYC, RUNX1, TP53, IGF1R (Leukemia acute lncrnas described examples, PMC6387068 (Table2))
CYP27A1, GALC, PHYH, SMPD1, PEX1, CYP7B1, ABCD1 (Linked death lipid inherited metabolism, PMC5399169 (Table1))
VANGL1, SUZ12, EED, C2CD3, SDC2, COG1, RASGRP2, LMBR1 (Section notes nosology identified genes, PMC7010808 (Table1))
KEAP1, BRAF, ROS1, EGFR, ERBB2, NFE2L2 (Mainly luad druggable adenocarcinomas observed, PMC6116004 (Table3))
EEF1A1, NPM1, HSP90AA1, RPLP0, AXL, UGP2, H3-3B (Mda mb mcf detected cells, PMC6024992 (Table1))
ARSA, LPL, OTC, ABCD1, ASPA, TP53, ADA, RPE65 (Mentioned trials text overview clinical, PMC3840483 (Table1))
OCA2, EDA, MC1R, KITLG, TYRP1, SLC45A2, PAX7, PITX1 (Methodological followed adaptations natural approaches, PMC4409029 (Table1))
MMP13, COL14A1, MMP1, COL15A1, CDH1, FN1, VCAM1, THBS2 (Triplicate transduced shahr dox hs, PMC5983651 (Table1))
SMAD4, BTG1, DLC1, SNIP1, CDC14A, MEOX2, PIAS3 (Mir major biological molecular targets, PMC5862795 (Table1))
